COPG1
Homo sapiens, Harmonizome dataset LINCS L1000 CMAP CRISPR Knockout Consensus Signatures

coatomer protein complex, subunit gamma 1.  (NCBI Entrez Gene Database, 22820)

Link: https://ncbi.nlm.nih.gov/gene/22820
Set type: gene perturbation
Association: gene-gene associations by differential expression of gene A following perturbation of gene B
Measurement: gene expression by L1000 assay

Increased expression (250):
KRT14, HTRA1, AREG, CD9, CA2, INHBA, MT1X, KRT5, TNNT1, SLPI, F2RL1, CHST15, S100A7, BAMBI, ITM2C, S100P, ECM1, KDELR3, MT1HL1, GPX1, PLAUR, PADI2, PHLDA1, MT1F, LCN2,
BTG3, SGK1, MT1G, THBS2, MT1E, ADD3, ATF3, CLTB, GPRC5A, PITX3, ELANE, HSPB1, PTP4A1, MALL, TFPI2, PLK2, MAP1LC3B, ARF4, KRT23, MT2A, WIPI1, PPP1R3C, CEACAM8, CEACAM7, ARG1,
SH3BGR, COG7, MT1H, MBOAT7, ALCAM, IFITM2, COL11A1, MEF2C, SUPV3L1, SERPINB2, CXCL8, MS4A12, CA12, KRT17, SDC1, RBM34, METRN, SIRT3, RHCG, ANXA3, CALML3, RAB11FIP1, NPTX2, FABP7, RCAN1,
DEFA4, AP3S1, KLK5, IFI27, IFITM3, AKAP9, ID3, STC2, CAPG, RRAGD, BPI, PALLD, LIF, AK1, TSC22D1, MXI1, CCN2, CRELD2, CLCA4, ADGRG6, PRSS8, EDN1, ISG20, PI3, SOCS2,
DYNLT1, JCHAIN, TNIP1, XPNPEP1, MAP4K4, ANXA6, FN1, ATP6V0E1, DNAJB9, LRRC15, SCGB2A1, KLK10, VAMP8, UBE2L6, LAPTM4A, CD74, ABAT, COMP, CAMK2N1, WWC1, CRCT1, SLC26A3, CDKN1A, IL1A, MAP2K3,
HERPUD1, ATP6V1F, PRPF4, CXCL12, ACTA1, SPRR1A, PRG2, RALA, POLR2I, MRPL18, FXYD3, ZBED2, IL1R2, RABAC1, TSPAN3, SUGCT, BBOX1, E2F2, TNNC1, GJA1, IL1B, BAX, H1-0, PPIF, HSBP1,
FBXO11, S100A8, ATP6V0B, EREG, GSTO1, SCEL, CLIC5, CXCL2, PRTN3, DSP, JOSD1, EIF5A, YPEL5, DUSP11, HSD11B2, SIX1, GPX7, MN1, TALDO1, POPDC3, PIGP, COL10A1, DHRS2, HMOX1, KCNN3,
NPC2, BMP4, KRT6B, DIPK1A, ETHE1, CD59, KLHL41, POLDIP2, CEMIP, MYL11, ACAT2, CLDN8, PDCD4, NAMPT, CRYAB, EVI2A, RGS10, EMP1, NFATC3, TNNI1, TP53I3, PTTG1IP, TMEM50B, JAG1, DCX,
KRT6A, EFNA1, FOXG1, S100A2, TPSAB1, RIPK4, SLC2A10, RGCC, GPR137B, WIF1, MYL1, SERPINB5, TMEM243, MICAL2, IPO13, IRX5, SLC17A5, DNAJC12, KLK1, MRPL17, SMC6, GLO1, STON1, COX7A2L, LOXL2,
CST7, NPIPB3, CLCA2, SIK1, ZG16, KRT15, SGCE, NANS, CKM, CEACAM1, FOSL2, PGLYRP1, FOLR1, EZR, SNAI2, GRAMD2B, NXPE4, TMED9, ALOX15B, TNNI2, BLNK, CTSS, FAM107A, KLK7, CNN2

Decreased expression (249):
SSBP2, NEFH, DPYD, LSM5, LGR5, DCLK1, IDO1, ALDH1A2, MAF, HNMT, TGFBR3, NELL2, NTS, CCL19, FGL2, TNC, CROCCP2, H2AX, RGS5, CD320, CHGB, ENPP2, TGM2, CHN2, MAOA,
RPS4Y1, CHST2, NIBAN1, MANSC1, CYP1B1, KCNK3, CCR1, GALNT7, TGFBI, GSTT1, ALDH1A1, PLCB3, LYN, REG1A, EPB41L3, REG3A, CPQ, KANK2, CTSZ, MFHAS1, COL4A5, LEPR, COL15A1, TCIM, SIDT2,
MAGEA3, FZD5, ARGLU1, HMGCS1, APLP2, PRDX2, MYH11, RAMP1, SRSF1, SLIT2, SNAP25, SERPINF1, AKAP8, VWF, PLBD1, CHRDL1, PLOD2, SLC37A4, PDZRN3, EPCAM, MAN1C1, ANPEP, ARHGAP6, ADO, FRY,
ASAP1, GNG11, MPPED2, REG1B, PDGFD, MGP, PCSK1, NBEA, ZNF532, TENM1, PRC1, PIR, FOXM1, PIGB, AGR2, SNRNP70, CCDC86, SNRPD1, PCSK5, MAN2A1, COL4A2, GABRE, WDR7, KCND3, RBPMS,
PCDH9, AMMECR1, HSD11B1, HS2ST1, KCNN2, KCNJ2, MKNK1, AGAP1, BRD2, MS4A6A, FAM13A, P4HTM, SLC29A1, C7, LRIG1, TIMM22, FASN, HECTD4, MRPS30, CHN1, ADGRL2, SETBP1, KIF14, AVL9, GPRASP1,
CDC42EP4, PLN, RERE, PRKCB, DEFA5, PNMA1, CAMKK2, RET, CLEC7A, CARTPT, ATP1B1, SKP2, ZMIZ1, CD99, GIMAP6, CX3CR1, CXCL9, CCL13, EML4, TRIM44, NUDT9, ANP32E, XPO7, TRIB2, PBX1,
CST3, MTCL1, SORD, CDC25B, CNR1, TBX3, UCP2, DMXL2, CD93, IGF1, NLGN4X, RASIP1, PRKAR2B, ADAMTSL3, TBL1X, MAFB, ZNF266, FLRT3, PGCKA1, IFI44L, FOXF1, GAL, AKAP7, PTPRM, OGFOD3,
INSM1, PRKDC, OLFM1, HNRNPR, MCM5, SMCHD1, PMP22, RTN1, CDH3, LUC7L3, RAPSN, C1orf115, ITGA7, TIMP4, KPNB1, EIF4G1, NAA40, YTHDC2, SMARCA1, THSD7A, TP53, SLC3A1, NEAT1, SYNE2, SMAD7,
BBS1, CDC20, ABCB6, ELOVL5, IARS2, PHACTR2, PDK3, JARID2, RAB21, OSBPL10, RAI2, CCL8, HOPX, PTPRN2, PLK1, NID1, HMGB2, PBX3, ZWINT, TIMELESS, RUSC1, GTPBP8, ISL1, KDM5D, MPDZ,
ARID1A, EPS8, KAT2B, SNX1, ACSL1, RELN, EPHX2, NME3, ANKRD10, STAT3, GATA2, TRPS1, GOLGA8A, NCAPD3, ALDH1A3, ASRGL1, ACTB, CNNM3, COL18A1, TFPI, AKR1C3, OAS3, HIC2, ATP8A1
